Organism: Homo sapiens
Source: Enrichr library LINCS L1000 Chem Pert Consensus Sigs
Set type: genes differentially expressed after treatment with a drug or compound
Resource: https://maayanlab.cloud/sigcom-lincs/#/Download

Up-regulated or higher (247):
PRSS23, STC1, TRIM22, PRPS2, CDKN1A, IFITM1, RTL8C, ATP10B, KRT6A, IFI35, DNASE1L1, BTG2, AMIGO2, ZWINT, GSTZ1, HACD1, GPC1, FST, OXCT1, GSTA4, GAA, MYCBP, COL4A5, DDB2, CKM,
PSMB9, APOBEC3G, ZMAT3, MEA1, COG4, CEMIP2, DMPK, IDH2, DBI, DES, RBKS, CILP, GAMT, LAMP3, P4HA1, RAMP1, CTSV, PPP1R7, MAN2B2, LSR, GNG10, IFI27, CEACAM6, MMP12, ERLIN2,
LEF1, SESN1, CPE, DECR1, AQP3, ECM1, P4HTM, ARPC2, S100A10, FBP1, ASPN, DDOST, IGFBP2, BLNK, BAG2, UQCR11, HEXA, CPM, PLAT, DDX60, NADSYN1, KRT8, TMEM59, P4HA2, FILIP1L,
CKB, GALE, CLGN, ACYP2, SP110, PLS3, RRM2, CHMP5, ITGB5, KRT13, HSD17B6, F8, MEIS1, PBX3, BANK1, NID1, HERC6, IFI6, ATRAID, SEMA3C, PERP, CLTB, SERPINE2, GRN, CXCR4,
RBP1, DKK3, SEL1L3, OSTM1, GPX1, CYFIP2, OAS1, GUK1, STAT1, TYMS, TIGAR, ABHD3, HLA-C, PEG3, CLU, RPS27L, ATF5, LRPAP1, RSAD2, UBE3B, CHN2, OAS3, IFT25, LOXL2, CDC50A,
IFIT2, FUCA1, TAP1, MMP11, ANAPC13, KCNJ2, GALNS, TP53, CD52, QSOX1, SCARB2, GCHFR, MOSPD1, AP1S2, ALDH1A3, ACSL5, FGFR3, YBX3, PCSK6, FBN1, CLEC2B, PSMB10, TSPAN3, FAS, TGFA,
ZSWIM8, HERC5, WASHC3, OASL, BSG, ROBO1, COL5A1, GZMA, CYB5B, GDE1, TSPAN4, WSB2, MDK, TPM2, BTG3, F3, F2R, LIG1, DUSP1, ALDH5A1, MAOA, CAMK2N1, SCD5, ERAP1, NT5E,
HSPB8, CXCL10, CCL5, MX1, MRPL33, TNFRSF10B, RETSAT, ISG15, ALDH3B1, S100A13, UCP2, CYBA, HLA-DQA1, RAD51C, FCGRT, COL5A2, FZD6, FXYD3, PLXNB2, ATP6AP1, GSTM3, TNNC1, IDO1, GHITM, UBE2A,
PNMA2, CD9, TMEM45A, CCND3, GALNT12, COX8A, ENO3, S100A7, LGALS3BP, CTSL, CADM1, TST, IL13RA2, FDXR, MYL6B, BECN1, IFITM2, CYB5R1, IFITM3, IFIT1, TMEM106C, PIGT, ADI1, APLP2, TMEM134,
RER1, TBC1D9, TKTL1, ANXA5, STOM, TTC39A, DACH1, OAS2, ALDH7A1, ATP5F1E, ACADVL, MSRB2, TP53I3, AGR2, POLR2L, EIF5A, ADA2, PLOD2, MICAL1, BST2, ABCB6, CES2

Down-regulated or lower (249):
PWP1, ITGBL1, S100A12, SOX4, KIN, NTRK2, KIF18A, PLPP3, ELANE, SLPI, JMJD6, NET1, FAM171A1, NOL11, AKR1C3, VCAM1, LRIF1, NRIP1, PPRC1, FOLR1, PPARG, PHIP, COIL, CDK7, CENPE,
CCDC59, CCNB1, CDKN1B, KIF14, FBXO5, SLC38A2, POGZ, ZMYM1, KLF6, TCERG1, TTK, CCNF, CDR2, DDIT3, AKR1C1, TXNRD1, TASOR2, RIOK2, HMOX1, STC2, PBK, FABP7, TBL1XR1, HSPA6, CHI3L2,
FAM13A, NCK1, NNMT, DCLK1, UCK2, PRPSAP1, BAG5, SERTAD2, VGLL4, RSL1D1, PARP2, ID1, VCPKMT, UAP1, PLCB1, MARF1, STX1A, FOXJ3, PROM1, KRT15, DYRK1A, DDX42, SORBS2, NGDN, HMGCR,
AMD1, TIMM9, U2AF1, IER2, GABRP, RBM15, YTHDF1, TIPARP, YWHAH, RNF138, BBOX1, CXCL12, RPL10, RPP38, CNOT4, PCGF1, USP7, EIF4B, SMAD1, MYC, POLR3G, AUTS2, ADNP, SIAH1, RNF38,
CEP192, DLGAP5, TMEM267, SCAF4, FOXC1, SCGB1D2, RNMT, ZNF263, SLC33A1, NUP43, HNRNPDL, ADIRF, HNRNPA1, MMP7, RBM7, MAP3K4, SOCS5, TAF1D, AKR1C2, TFF1, CRYM, KLK5, PSMG2, HAUS3, PSRC1,
CDCA4, CKS2, DDX10, USP22, PSMD12, CCN3, IMP3, CENPF, SASH1, KLK6, HSPA1A, KPNA2, NDC80, NCALD, TACSTD2, BANP, CEBPB, ABCF3, SOX9, PUM1, DDIT4, DNAJB1, PTX3, NUP153, GAL,
RSBN1, CNOT2, SUV39H1, ICE1, AKAP12, KIF1B, CHI3L1, SPHK1, PLK1, CA2, NOTCH2NLA, RANBP2, ARHGEF7, JCHAIN, LTF, CCNB2, RREB1, LTBP2, CHORDC1, DDX39A, NFKBIA, KRT14, CEACAM8, SCGB2A2, HSPA8,
DBF4, MAT2A, MKI67, BUB1, MAP1S, SORL1, MSL2, GABPB1, USPL1, ASPM, FRZB, IVNS1ABP, SRGN, NFIL3, SETD5, CX3CR1, KIF23, IER3, SNX5, ZFP36L2, SEC24B, NEFM, CCNA2, KRT7, CALML5,
ISLR, SCRG1, POLR1D, PMP2, CDC42EP4, RRP1B, ZC3H11A, PIAS1, FBL, RLF, ZNF146, NRN1, NUDT4, HSP90AA1, S100B, TCN1, ATF4, NXT1, MS4A3, XBP1, APEX1, KIF20A, MRPS2, HMGCS1, HERPUD1,
CDC20, CHD1, UPF2, MSMO1, SAV1, LPAR6, S100P, APOD, IDI1, SETD2, LBR, SMAD7, ARID4B, TAF5, AZGP1, CXCL14, JARID2, WAC, CHERP, NUP50, ZBTB11, INSIG1, RRAGC, PHF20

Set: Daunorubicin
